Gene list: Medroxyprogesterone acetate_MIA PaCa-2
Species: Homo sapiens
Database: Harmonizome dataset Tahoe Therapeutics Tahoe 100M Perturbation Atlas
Description: Medroxyprogesterone acetate perturbation in MIA PaCa-2 cell line (Tahoe Therapeutics)
Set type: drug perturbation
Association: gene-drug perturbation associations by differential expression of gene following drug perturbation
Measurement: gene expression by RNA-seq

Increased expression (100):
GAPDH SCD FTH1 CAPRIN2 NFAT5 TM4SF1 ERRFI1 SERPINE1 BIRC3 PTPN12 EEF1G IMMP2L EIF2AK2 LDHA PSD3 HMGA1 WWTR1 RASSF8 IL1RAPL1 STAT1 RNF213 CD44 WARS1 TP63 IFIH1
TSC22D1 ENO1 HLA-B IFITM1 ESYT2 PARP14 ANGPTL4 SLK MINDY2 ZDHHC14 PGK1 OAS3 MYC EEF2 PTP4A2 BCAR3 RPL35A PARP4 CTSC PDIA3 NAMPT CADM2 IFIT3 SGK1 NT5E
IFIT2 TPM4 RPL39 ZMYND8 PFKL ZC3HAV1 B2M PLEKHA4 NHSL1 PODXL MEF2A THRAP3 SOD2 RPL4 ARL4C BARX2 ZFR DARS1 ARFGEF3 RUNX1 RIGI PNPT1 GYS1 EREG LMAN1
H1-0 RPL27 HLA-E SDK1 CCNL1 PRNP AGTPBP1 IRS1 SMARCA5 CSMD3 PRRC2B SEMA3A YBX3 APP TXNIP TANC2 PTTG1IP NR2F1 ANKRD12 IFIT1 POM121C GANAB NDRG1 BHLHE40 GPRC5A

Decreased expression (100):
- MT2A (metallothionein 2A)
- HSPA5 (heat shock protein family A (Hsp70) member 5)
- PTMA (prothymosin alpha)
- TMSB10 (thymosin beta 10)
- DLG1 (discs large MAGUK scaffold protein 1)
- HSP90B1 (heat shock protein 90 beta family member 1)
- SMURF2 (SMAD specific E3 ubiquitin protein ligase 2)
- VIM (vimentin)
- SRGAP1 (SLIT-ROBO Rho GTPase activating protein 1)
- HSP90AB1 (heat shock protein 90 alpha family class B member 1)
- CMIP (c-Maf inducing protein)
- EIF1 (eukaryotic translation initiation factor 1)
- FUS (FUS DNA/RNA binding protein)
- ZSWIM6 (zinc finger SWIM-type containing 6)
- ANKRD11 (ankyrin repeat domain 11)
- EHBP1 (EH domain binding protein 1)
- MT1E (metallothionein 1E)
- RCOR1 (REST corepressor 1)
- UAP1 (UDP-N-acetylglucosamine pyrophosphorylase 1)
- RABGEF1 (RAB guanine nucleotide exchange factor 1)
- RPS23 (ribosomal protein S23)
- HNRNPA2B1 (heterogeneous nuclear ribonucleoprotein A2/B1)
- CENPF (centromere protein F)
- GLS2 (glutaminase 2)
- GARS1 (glycyl-tRNA synthetase 1)
- TMSB4X (thymosin beta 4 X-linked)
- AHNAK (AHNAK nucleoprotein)
- TXNRD1 (thioredoxin reductase 1)
- FMNL2 (formin like 2)
- DIAPH3 (diaphanous related formin 3)
- CLIP1 (CAP-Gly domain containing linker protein 1)
- RPL23 (ribosomal protein L23)
- RPS8 (ribosomal protein S8)
- SBF2 (SET binding factor 2)
- RPLP2 (ribosomal protein lateral stalk subunit P2)
- RPL5 (ribosomal protein L5)
- PRKDC (protein kinase, DNA-activated, catalytic subunit)
- ARL6IP1 (ARL6 interacting reticulophagy regulator 1)
- ECT2 (epithelial cell transforming 2)
- HSP90AA1 (heat shock protein 90 alpha family class A member 1)
- OLA1 (Obg like ATPase 1)
- PCBP2 (poly(rC) binding protein 2)
- USP34 (ubiquitin specific peptidase 34)
- INTS6 (integrator complex subunit 6)
- RPS21 (ribosomal protein S21)
- MEMO1 (mediator of cell motility 1)
- PABPC1 (poly(A) binding protein cytoplasmic 1)
- NEK10 (NIMA related kinase 10)
- TRA2A (transformer 2 alpha homolog)
- PHLDB2 (pleckstrin homology like domain family B member 2)
- SLCO1B3-SLCO1B7 (SLCO1B3-SLCO1B7 readthrough)
- SMAD3 (SMAD family member 3)
- HNRNPH1 (heterogeneous nuclear ribonucleoprotein H1)
- MCTP1 (multiple C2 and transmembrane domain containing 1)
- MACF1 (microtubule actin crosslinking factor 1)
- DDX5 (DEAD-box helicase 5)
- GSK3B (glycogen synthase kinase 3 beta)
- JMJD1C (jumonji domain containing 1C)
- SAMD4A (sterile alpha motif domain containing 4A)
- EZR (ezrin)
- FTL (ferritin light chain)
- TSC22D2 (TSC22 domain family member 2)
- HDLBP (high density lipoprotein binding protein)
- AP3B1 (adaptor related protein complex 3 subunit beta 1)
- POTEF (POTE ankyrin domain family member F)
- LRRFIP1 (LRR binding FLII interacting protein 1)
- TOP2A (DNA topoisomerase II alpha)
- NPM1 (nucleophosmin 1)
- CDK6 (cyclin dependent kinase 6)
- RAB7A (RAB7A, member RAS oncogene family)
- ANKRD17 (ankyrin repeat domain 17)
- GATAD2A (GATA zinc finger domain containing 2A)
- PHIP (PHIP subunit of CUL4-Ring ligase complex)
- DYRK1A (dual specificity tyrosine phosphorylation regulated kinase 1A)
- RPL31 (ribosomal protein L31)
- RASAL2 (RAS protein activator like 2)
- PPP6R3 (protein phosphatase 6 regulatory subunit 3)
- SPAG9 (sperm associated antigen 9)
- SDCCAG8 (SHH signaling and ciliogenesis regulator SDCCAG8)
- RPS19 (ribosomal protein S19)
- SRGN (serglycin)
- APOLD1 (apolipoprotein L domain containing 1)
- RAPGEF6 (Rap guanine nucleotide exchange factor 6)
- HOMER1 (homer scaffold protein 1)
- ARB2A (ARB2 cotranscriptional regulator A)
- S100A10 (S100 calcium binding protein A10)
- RPL17-C18orf32 (RPL17-C18orf32 readthrough)
- BRD4 (bromodomain containing 4)
- UBAP2 (ubiquitin associated protein 2)
- RAI1 (retinoic acid induced 1)
- EXOC4 (exocyst complex component 4)
- EHMT1 (euchromatic histone lysine methyltransferase 1)
- FLNB (filamin B)
- FNDC3B (fibronectin type III domain containing 3B)
- DYNC1H1 (dynein cytoplasmic 1 heavy chain 1)
- AGAP1 (ArfGAP with GTPase domain, ankyrin repeat and PH domain 1)
- PDE4D (phosphodiesterase 4D)
- LRPPRC (leucine rich pentatricopeptide repeat containing)
- DSCAM (DS cell adhesion molecule)
- DST (dystonin)
